Silenced gene: TUBB2B
Species: Homo sapiens
Database: CM4AI KOLF21J CRISPRi Gene Perturbation Atlas, Harmonizome

Up-regulated genes (205):
HACD2, KCNG3, MAP9, FAM161A, SORCS1, CMC2, GSTT4, GCGR, POM121L2, OPN1SW, TG, KLC1, AGPAT4, PPBP, SPDYE9, GPR35, SETBP1, GPR83, ACSL5, ACSM1, SPO11, CCL5, CYP2W1, SLC4A8, JADE2,
MUC17, CASP4, GFI1, IGF2, IL26, PLAAT2, PNMA5, CFAP65, SAMD7, ITIH3, MINAR2, NIM1K, PITPNM2, CYP2A6, ABCA8, OTOP2, REL, FIBCD1, POU4F1, FAM9B, A3GALT2, LGALS4, AMN, CUL3, H1-6,
DIPK2B, HHATL, C9orf50, TRIM10, NMUR1, FOLR2, DCAF8, FAM90A11, DAO, CARD18, SIGLEC7, TSEN54, CIBAR2, SMIM11, CGB1, NMUR2, TEX26, TSPO2, PRRT4, IL24, TBPL2, SPATA31H1, OASL, CGB7, RWDD2A,
LOC124905976, UGT2B4, CSAG2, LRRC46, OOSP1, C1QTNF9B, GABRR1, DENND11, SLC46A3, OR2A5, IZUMO1, DOLPP1, ARID3C, SCN3B, DSG4, NLRP14, MEOX1, FAM187B, TMEM108, IL12RB1, SPOCK1, KLK12, F2, CIROP, H2BC3,
ABCB4, CDK11A, NXPE4, NEUROD2, S100A5, SMIM35, SPHKAP, CRISP1, CA6, TMTC3, POSTN, PVALB, OR13G1, C9, RBM33, DDX42, TBXT, CCL17, OR6N1, CENPH, AARS1, TMPRSS11F, UAP1, ELOVL3, PLEKHS1,
KIAA1755, ZSCAN21, DGKK, UNCX, MROH2A, PFKM, DEFA5, SKOR1, CNTF, C16orf90, TMEM52B, COL18A1, ANXA8, FAM221B, LRRC3C, WFIKKN2, TESPA1, ROPN1B, CAPS, SPPL3, ATAD3B, PPEF2, CD93, IL5, TPTE,
GJB1, HSF2BP, PTGR1, PHGR1, OVOL3, SLAMF6, MIA, NRGN, ZNF692, LRRC61, CYP3A43, C1orf141, ZNF350, SLC44A5, SPATA22, FABP9, RBP3, TRA2A, NANOS2, GOLGA8Q, RRM1, DRC7, SEL1L2, TEX12, PI4KB,
CPO, CD79A, GBP3, RDH12, TBX21, PSMA8, LPA, OR52A5, SYNE3, GFRAL, PPP6C, AHSA1, BMP3, CDH13, HAO2, PAH, FRG2C, REELD1, CNTNAP1, SLC39A5, ZNF382, IGBP1, CAMK2A, IRF5, MS4A3,
CXCL14, ALOX5AP, MKRN3, REN, MSC
